MITF (DataSet_03_166)
Homo sapiens, KnockTF

Method: differential expression after knockdown or knockout of a transcription factor or cofactor; direction is not given

Most changed genes, in the source's order (500):
NMRK2, ANGPTL7, FGFBP2, SYNGR4, SCRG1, SERPINA3, TAF7L, AURKB, TOP2A, MIR1246, TCHHL1, TSPAN10, SYNDIG1L, CEP55, NCAPG, CCNA2, KIF20A, CHCHD6, TTK, TRIM63, ASF1B, LCTL, CCNB2, CDC20, MLANA,
CDKN3, TACC3, DHRS3, HSPB3, TRIP13, GADL1, E2F2, CDH1, SLC6A1, SPOCK1, GINS2, THBS1, TYMS, KIF4A, TXNIP, BIRC7, CDCA3, ANLN, CNTNAP2, PRC1, NUSAP1, CYP1B1, BUB1, CDCA5, KIF2C,
PBK, ANXA1, STARD10, DDIT4, KLF9, FBXL4, TK1, MATN2, CDK2, RAD51AP1, HJURP, MXD4, CCNB1, KIF14, YPEL2, CDCA8, TROAP, H2AC6, MCM2, ANGPT4, PLAT, DLGAP5, GLDC, MCM4, NDC80,
ATAD2, DNAJB3P, SACK1D, SGO1, SHC4, GPR143, ASCL4, MOXD1, CKS1B, OR2A4, MELK, EFNA1, NEK2, GBP2, CENPM, RIN2, LAMA4, CDT1, HPDL, RAD54L, KIFC1, H2BC21, CENPA, FLJ46257, PRDM7,
APOD, FANCI, CPXM2, PRKCA, BAAT, POLE2, MAL, IGFBP5, IGFBP4, HOXD1, LRIG1, LOXL3, MCM10, TTR, CDK5R1, ANKRD28, RTTN, H4C3, CCN3, SPC24, PXDN, IFITM3, DTL, GINS4, ASPM,
KIF15, HMMR, PRR11, CKS2, TMSB15A, RRM2, UBE2C, MCM5, CENPF, TPX2, TRIM2, CKAP2L, AURKA, H2AC18, PLK4, PTTG3P, AFAP1L2, CENPN, PCLAF, NBL1, S100A10, NARS2, NUAK1, BLM, ESPL1,
LAMC1, NNMT, SLC11A2, CEBPD, CENPK, KIF11, LOC390595, LOC285768, FOXM1, IFITM2, OIP5, CRYAB, MLPH, ENPP2, PTTG1, CDH2, MIA, PMP2, GDF15, BAIAP2L2, PKMYT1, NCAPG2, WWTR1, MIR21, CCNF,
SLC45A2, FHDC1, APOLD1, MIR668, TNFRSF14, MAD2L1, CTSV, DKK1, TIMELESS, RRM1, SKA1, PER3, ITGA1, LIG1, TSC22D1, JUN, CDC25A, STIL, STK32A, CHAF1B, RHOBTB3, MYO18B, KIF20B, KRTAP19-1, PFKP,
UBE2T, VRK1, NDRG1, COL9A3, OR10V1, LAMB1, FAM174B, SERPINE2, RFC4, H2BC4, TP53INP1, CHIA, DLX5, RAB17, HES6, SPRED1, DPPA4, TRIB1, POLQ, ZNF536, COL22A1, H4C8, CENPU, RIPK4, DYNC2I2,
PRNP, ALCAM, BUB1B, EXO1, ZCCHC24, SECISBP2L, NFE2, PHGDH, ECT2, SFRP1, OSBPL10, LMNB1, ADAMTS9, ART3, PRIM1, MCM6, GDPD5, SLC44A2, CRIP2, NIBAN1, EGLN3, KIF23, BIRC5, H1-2, ALDH1A3,
DHFR, LMCD1, MOCOS, ABTB1, SOX8, TTYH1, LMNB2, YPEL3, FOXD3, ERCC6L, SLC7A1, SNORD96A, GAPDHS, CSTB, BCAR3, SLC26A2, RCAN1, SNTB1, ETV4, VGLL4, PHLDB1, PATL1, RRAGD, SLC1A4, SNORD96B,
POLA2, CBLB, RAB40B, H2AZ1, DOCK10, MYOF, VAT1, COL5A2, WEE1, AKR1C3, ERBB3, MEF2C, APOBEC3B, RFC3, CTSO, PLK2, IRS2, YPEL5, GJB1, HESX1, TUBB4B, HMGCL, DNAJC9, TP53INP2, TAX1BP3,
PLEKHG7, RPP25, IL24, MYO10, KPNA2, RENBP, CDCA4, HOMER2, EPAS1, PRELID1, LHX2, TUBA1B, PCDH17, RTP4, EVA1A, LGALS3, H2BC12, HTR2B, RGS2, CLN6, ZFP2, SPC25, CTSL, LIPI, RBM47,
TSPAN31, IGF1R, FEN1, NELL2, RNASEH2A, RAB27A, FAM111A, CENPE, RNF150, CDC25C, CCDC102A, NCAPD2, HIRIP3, TDRD7, PKD2, MND1, ATOSA, NPTX2, NRXN2, CENPL, KIF22, POLE, MCM3, ANKRD50, GPSM2,
TNFRSF19, CERT1, PALLD, BASP1, KRTAP19-6, PLXNB1, PTPRZ1, LASP1, RAB32, GINS3, NUF2, TOPBP1, HTRA1, CDH3, KAT2B, SLC24A5, SPAG5, CHEK1, MYO1D, CCDC3, NCAM2, TEAD3, HAUS8, PLA1A, HSD17B14,
SCGB1D2, CDCA2, CLN5, SIDT2, EPHB1, SNX8, CENPV, MCM7, GTSE1, RACGAP1, TTF2, PZP, ASPA, MTSS1, SLC20A1, CLIP3, PCMTD2, GMNN, SLC6A17, BTG1, DKK3, H2AC19, KCNF1, ARHGAP15, GATAD2A,
ARHGEF17, ZSWIM8, IQCE, TRIM56, WSB2, GSTK1, ENO2, UHRF1, DLL3, ZWILCH, OAF, PARVA, ISLR2, KNTC1, RAP1GAP, TRPM8, LOX, NRCAM, GEMIN8, IGF2BP2, PCMTD1, FLRT3, KHDRBS3, ITM2C, ZWINT,
ARHGEF6, RANGAP1, CDH19, CHST9, POU3F1, YIPF3, MREG, FSTL5, TGDS, HACD1, RAB38, UCK2, SNORA61, INCENP, NPM3, DTNA, EZH2, POLR3K, OLFML2A, MAP4K5, STEAP2, RHBDF1, LAMB2, ME1, FAT1,
NCSTN, IL6, ASRGL1, TUBA1C, HTN1, CCDC126, SEMA6A, FANCD2, TANC1, ETFB, NR2C2AP, LOC541471, TGFBR2, WFDC21P, DACT1, CTNNAL1, FANCG, CD47, GULP1, TRPM1, FOXO4, NQO2, FRMD4A, ARHGEF3, RTN4R,
RANBP1, PHYHIPL, TCN1, SIPA1L3, CRADD, NUP107, C5AR2, SNORA12, CA2, HMGB2, NPEPL1, LPP, MT2A, PRKAB2, ARHGAP19, M6PR, SLC27A1, IMPA2, A2M, FIGNL1, GPR3, RAB3IL1, RDH10, SLC7A4, TST
